Gene list: CRCGN008_HEPG2_24H:A03
Species: Homo sapiens
Database: Harmonizome dataset Carcinogenome Chemical Perturbation Carcinogenicity Signatures
Description: DMSO perturbation at 24 h in HEPG2 (Carcinogenome)
Set type: small molecule perturbation
Association: gene-small molecule perturbation associations by differential expression of gene following small molecule perturbation
Measurement: gene expression by L1000 assay

Increased expression (38):
CYCS, HOXA10, HLA-DMA, SQOR, E2F2, UBQLN2, MAP3K4, GPER1, ARL4C, EGF, TIAM1, APBB2, MAP7, SFTPB, SPTAN1, DCUN1D4, CDPF1, ACOX2, CD177, TSPYL1, APP, TLR4, TSPYL4, EIF4H, MACROD1,
SFTPD, PPM1G, GATA2, RPL34, KLHL12, AFG3L2, BEST2, CAMKMT, GDPD5, PIGZ, CCP110, PAXIP1, COX6C

Decreased expression (36):
- CASP7 (caspase 7)
- KDM3A (lysine demethylase 3A)
- TIMM9 (translocase of inner mitochondrial membrane 9)
- PCNA (proliferating cell nuclear antigen)
- MAPK13 (mitogen-activated protein kinase 13)
- SCAND1 (SCAN domain containing 1)
- CCNB1 (cyclin B1)
- HMG20B (high mobility group 20B)
- PDZD2 (PDZ domain containing 2)
- CRK (CRK proto-oncogene, adaptor protein)
- RNF167 (ring finger protein 167)
- ADAP2 (ArfGAP with dual PH domains 2)
- SNX11 (sorting nexin 11)
- WASHC4 (WASH complex subunit 4)
- PFKFB3 (6-phosphofructo-2-kinase/fructose-2,6-biphosphatase 3)
- MMD (monocyte to macrophage differentiation associated)
- SUPV3L1 (Suv3 like RNA helicase)
- ATP6V1D (ATPase H+ transporting V1 subunit D)
- ZW10 (zw10 kinetochore protein)
- RAI14 (retinoic acid induced 14)
- AADAC (arylacetamide deacetylase)
- NTS (neurotensin)
- INHBB (inhibin subunit beta B)
- CSRP2 (cysteine and glycine rich protein 2)
- NRIP1 (nuclear receptor interacting protein 1)
- ARAP2 (ArfGAP with RhoGAP domain, ankyrin repeat and PH domain 2)
- MTA1 (metastasis associated 1)
- LGMN (legumain)
- ZRSR2 (zinc finger CCCH-type, RNA binding motif and serine/arginine rich 2)
- GBA1 (glucosylceramidase beta 1)
- ADRA2A (adrenoceptor alpha 2A)
- DNAL4 (dynein axonemal light chain 4)
- MNT (MAX network transcriptional repressor)
- PLEKHS1 (pleckstrin homology domain containing S1)
- IL18RAP (interleukin 18 receptor accessory protein)
- CD79B (CD79b molecule)
